Gene set: L-Thyroxine (sodium salt pentahydrate)_HepG2/C3A
Species: Homo sapiens
Database: Harmonizome dataset Tahoe Therapeutics Tahoe 100M Perturbation Atlas
Description: L-Thyroxine (sodium salt pentahydrate) perturbation in HepG2/C3A cell line (Tahoe Therapeutics)
Set type: drug perturbation
Association: gene-drug perturbation associations by differential expression of gene following drug perturbation
Measurement: gene expression by RNA-seq

Increased expression (100):
- SERPINA1 (serpin family A member 1)
- IGF2 (insulin like growth factor 2)
- ERRFI1 (ERBB receptor feedback inhibitor 1)
- C3 (complement C3)
- DSPP (dentin sialophosphoprotein)
- NDRG1 (N-myc downstream regulated 1)
- HIVEP2 (HIVEP zinc finger 2)
- DDIT4 (DNA damage inducible transcript 4)
- VEGFA (vascular endothelial growth factor A)
- DTNA (dystrobrevin alpha)
- MT2A (metallothionein 2A)
- ENO1 (enolase 1)
- BNIP3 (BCL2 interacting protein 3)
- ESYT2 (extended synaptotagmin 2)
- HSP90B1 (heat shock protein 90 beta family member 1)
- AFDN (afadin, adherens junction formation factor)
- INSIG2 (insulin induced gene 2)
- KTN1 (kinectin 1)
- HSP90AB1 (heat shock protein 90 alpha family class B member 1)
- SPATS2L (spermatogenesis associated serine rich 2 like)
- FAM13A (family with sequence similarity 13 member A)
- ELL2 (elongation factor for RNA polymerase II 2)
- SPTBN1 (spectrin beta, non-erythrocytic 1)
- NPTN (neuroplastin)
- PLOD2 (procollagen-lysine,2-oxoglutarate 5-dioxygenase 2)
- GOLGA4 (golgin A4)
- KDM3A (lysine demethylase 3A)
- RTN4 (reticulon 4)
- MACF1 (microtubule actin crosslinking factor 1)
- ITGA2 (integrin subunit alpha 2)
- TNIP1 (TNFAIP3 interacting protein 1)
- SRRM1 (serine and arginine repetitive matrix 1)
- MLLT10 (MLLT10 histone lysine methyltransferase DOT1L cofactor)
- RBPJ (recombination signal binding protein for immunoglobulin kappa J region)
- TRIO (trio Rho guanine nucleotide exchange factor)
- MXI1 (MAX interactor 1, dimerization protein)
- ERO1A (endoplasmic reticulum oxidoreductase 1 alpha)
- MYH9 (myosin heavy chain 9)
- GFPT1 (glutamine--fructose-6-phosphate transaminase 1)
- SLC41A2 (solute carrier family 41 member 2)
- OPTN (optineurin)
- FHIP1A (FHF complex subunit HOOK interacting protein 1A)
- FBXO42 (F-box protein 42)
- UBA6 (ubiquitin like modifier activating enzyme 6)
- UACA (uveal autoantigen with coiled-coil domains and ankyrin repeats)
- PRAG1 (PEAK1 related, kinase-activating pseudokinase 1)
- BHLHE40 (basic helix-loop-helix family member e40)
- KDM7A (lysine demethylase 7A)
- NBAS (NBAS subunit of NRZ tethering complex)
- NKTR (natural killer cell triggering receptor)
- KIAA1217 (KIAA1217)
- HELZ (helicase with zinc finger)
- SETD5 (SET domain containing 5)
- DDX24 (DEAD-box helicase 24)
- PSME4 (proteasome activator subunit 4)
- SOS1 (SOS Ras/Rac guanine nucleotide exchange factor 1)
- LRRTM4 (leucine rich repeat transmembrane neuronal 4)
- EGLN1 (egl-9 family hypoxia inducible factor 1)
- NGLY1 (N-glycanase 1)
- RPL3 (ribosomal protein L3)
- CPE (carboxypeptidase E)
- SPAG9 (sperm associated antigen 9)
- KIF1B (kinesin family member 1B)
- ZNF292 (zinc finger protein 292)
- DSCAM (DS cell adhesion molecule)
- APLP2 (amyloid beta precursor like protein 2)
- TNS1 (tensin 1)
- PLEKHA1 (pleckstrin homology domain containing A1)
- HOOK2 (hook microtubule tethering protein 2)
- EEF1A1 (eukaryotic translation elongation factor 1 alpha 1)
- GRB10 (growth factor receptor bound protein 10)
- WDR45B (WD repeat domain 45B)
- SMAD5 (SMAD family member 5)
- TPR (translocated promoter region, nuclear basket protein)
- SEPTIN2 (septin 2)
- UBE2D3 (ubiquitin conjugating enzyme E2 D3)
- GPT2 (glutamic--pyruvic transaminase 2)
- PER2 (period circadian regulator 2)
- LDHA (lactate dehydrogenase A)
- RNF19A (ring finger protein 19A, RBR E3 ubiquitin protein ligase)
- HNRNPK (heterogeneous nuclear ribonucleoprotein K)
- ACTR3 (actin related protein 3)
- ARFGEF3 (ARFGEF family member 3)
- MYO1B (myosin IB)
- PPP1CB (protein phosphatase 1 catalytic subunit beta)
- PPFIBP1 (PPFIB scaffold protein 1)
- PCM1 (pericentriolar material 1)
- ATP2B1 (ATPase plasma membrane Ca2+ transporting 1)
- USP47 (ubiquitin specific peptidase 47)
- SLC11A2 (solute carrier family 11 member 2)
- MATR3 (matrin 3)
- MAP2K1 (mitogen-activated protein kinase kinase 1)
- RAB6A (RAB6A, member RAS oncogene family)
- RALGAPA2 (Ral GTPase activating protein catalytic subunit alpha 2)
- RBM39 (RNA binding motif protein 39)
- ARHGAP21 (Rho GTPase activating protein 21)
- RAB3GAP1 (RAB3 GTPase activating protein catalytic subunit 1)
- PICALM (phosphatidylinositol binding clathrin assembly protein)
- KDM1A (lysine demethylase 1A)
- PPP3R1 (protein phosphatase 3 regulatory subunit B, alpha)

Decreased expression (100):
- EHBP1 (EH domain binding protein 1)
- SLC38A2 (solute carrier family 38 member 2)
- GPC6 (glypican 6)
- MAML2 (mastermind like transcriptional coactivator 2)
- GPC3 (glypican 3)
- GMDS (GDP-mannose 4,6-dehydratase)
- TM4SF1 (transmembrane 4 L six family member 1)
- TPT1 (tumor protein, translationally-controlled 1)
- EXT1 (exostosin glycosyltransferase 1)
- NPAS2 (neuronal PAS domain protein 2)
- RERE (arginine-glutamic acid dipeptide repeats)
- LRMDA (leucine rich melanocyte differentiation associated)
- FN1 (fibronectin 1)
- ROBO1 (roundabout guidance receptor 1)
- INTS6 (integrator complex subunit 6)
- RPS24 (ribosomal protein S24)
- RNF213 (ring finger protein 213)
- CP (ceruloplasmin)
- PTCHD4 (patched domain containing 4)
- LPP (LIM domain containing preferred translocation partner in lipoma)
- DLC1 (DLC1 Rho GTPase activating protein)
- PTPRM (protein tyrosine phosphatase receptor type M)
- PEG3 (paternally expressed 3)
- APOA2 (apolipoprotein A2)
- FOXP1 (forkhead box P1)
- ATXN1 (ataxin 1)
- NKD1 (NKD inhibitor of Wnt signaling pathway 1)
- EGR1 (early growth response 1)
- PLCB1 (phospholipase C beta 1)
- SDC4 (syndecan 4)
- AKAP12 (A-kinase anchoring protein 12)
- GNAS (GNAS complex locus)
- SNTB1 (syntrophin beta 1)
- GK (glycerol kinase)
- KLF6 (KLF transcription factor 6)
- TMSB10 (thymosin beta 10)
- PRKCA (protein kinase C alpha)
- RPL35A (ribosomal protein L35a)
- FRMD5 (FERM domain containing 5)
- AHSG (alpha 2-HS glycoprotein)
- RIGI (RNA sensor RIG-I)
- FMNL2 (formin like 2)
- CNKSR3 (CNKSR family member 3)
- PTPRK (protein tyrosine phosphatase receptor type K)
- DNAH17 (dynein axonemal heavy chain 17)
- PARD3 (par-3 family cell polarity regulator)
- EML4 (EMAP like 4)
- ARIH1 (ariadne RBR E3 ubiquitin protein ligase 1)
- ZHX2 (zinc fingers and homeoboxes 2)
- SCD (stearoyl-CoA desaturase)
- ZBTB20 (zinc finger and BTB domain containing 20)
- RPL34 (ribosomal protein L34)
- FARP1 (FERM, ARH/RhoGEF and pleckstrin domain protein 1)
- MAN1A1 (mannosidase alpha class 1A member 1)
- GAPDH (glyceraldehyde-3-phosphate dehydrogenase)
- SESTD1 (SEC14 and spectrin domain containing 1)
- PDLIM5 (PDZ and LIM domain 5)
- SOX5 (SRY-box transcription factor 5)
- NEDD4L (NEDD4 like E3 ubiquitin protein ligase)
- IER3 (immediate early response 3)
- DCBLD2 (discoidin, CUB and LCCL domain containing 2)
- STAT1 (signal transducer and activator of transcription 1)
- ABTB3 (ankyrin repeat and BTB domain containing 3)
- VCL (vinculin)
- MYO1E (myosin IE)
- HSPA5 (heat shock protein family A (Hsp70) member 5)
- RPS21 (ribosomal protein S21)
- RALY (RALY heterogeneous nuclear ribonucleoprotein)
- SP100 (SP100 nuclear body protein)
- EPS8 (EGFR pathway substrate 8, signaling adaptor)
- ZSWIM6 (zinc finger SWIM-type containing 6)
- SUPT3H (SPT3 homolog, SAGA and STAGA complex component)
- RAPGEF5 (Rap guanine nucleotide exchange factor 5)
- ZFHX3 (zinc finger homeobox 3)
- DHRS3 (dehydrogenase/reductase 3)
- APOB (apolipoprotein B)
- SLC9A1 (solute carrier family 9 member A1)
- STK17A (serine/threonine kinase 17a)
- MCL1 (MCL1 apoptosis regulator, BCL2 family member)
- SRGAP1 (SLIT-ROBO Rho GTPase activating protein 1)
- AGO2 (argonaute RISC catalytic component 2)
- MSI2 (musashi RNA binding protein 2)
- GNB1 (G protein subunit beta 1)
- EIF4G3 (eukaryotic translation initiation factor 4 gamma 3)
- ATF7IP2 (activating transcription factor 7 interacting protein 2)
- LYZ (lysozyme)
- FILIP1L (filamin A interacting protein 1 like)
- RPL23 (ribosomal protein L23)
- ABTB2 (ankyrin repeat and BTB domain containing 2)
- A2M (alpha-2-macroglobulin)
- PTPRF (protein tyrosine phosphatase receptor type F)
- SLC20A2 (solute carrier family 20 member 2)
- NPR2 (natriuretic peptide receptor 2)
- OSBPL10 (oxysterol binding protein like 10)
- RPS19 (ribosomal protein S19)
- UBASH3B (ubiquitin associated and SH3 domain containing B)
- ARHGAP26 (Rho GTPase activating protein 26)
- SHANK2 (SH3 and multiple ankyrin repeat domains 2)
- PATJ (PATJ crumbs cell polarity complex component)
- HMGA2 (high mobility group AT-hook 2)
